LJP005 MCF7 3H-CGP-60474-0.12
Homo sapiens, Enrichr library LINCS L1000 Chem Pert

Set type: genes differentially expressed after treatment with a drug or compound
Resource: https://clue.io/

Up-regulated or higher (60):
AK4, ALCAM, ALDH1A3, APLP2, ASCL1, BCAP31, BCHE, CALD1, CD93, CDH2, CFD, CSNK2A2, CX3CL1, CXCL14, CXCL2, CXCL3, DDX17, DNAJC12, EIF2S3, EIF5A, ENO1, GBP1, GNG10, GPNMB, HBB,
HOOK2, IGFBP2, LAGE3, LAMP2, LDOC1, LEF1, MAOA, MDFIC, NETO2, NID1, OLFM4, PAN2, PCP4, PDCD4, PFKM, PLS3, PRAME, PRDX2, QPCT, RAMP1, RGS5, SAT1, SCD, SEL1L3, SERPINB6,
SFTPB, SLC1A4, STEAP1, STIMATE, SYNM, TFPI2, TLR4, TMEM47, TRIB2, VWF

Down-regulated or lower (63):
- ADRB2 (adrenoceptor beta 2)
- AUTS2 (activator of transcription and developmental regulator AUTS2)
- BAG5 (BAG cochaperone 5)
- BAMBI (BMP and activin membrane bound inhibitor)
- C14orf132 (chromosome 14 open reading frame 132)
- CADM1 (cell adhesion molecule 1)
- CD24 (CD24 molecule)
- CEBPA (CCAAT enhancer binding protein alpha)
- CITED2 (Cbp/p300 interacting transactivator with ED-rich tail 2)
- CYP1B1 (cytochrome P450 family 1 subfamily B member 1)
- DCLRE1C (DNA cross-link repair 1C)
- DEPTOR (DEP domain containing MTOR interacting protein)
- DNAJB1 (DnaJ heat shock protein family (Hsp40) member B1)
- EGR1 (early growth response 1)
- EIF5A (eukaryotic translation initiation factor 5A)
- ENC1 (ectodermal-neural cortex 1)
- EXT1 (exostosin glycosyltransferase 1)
- FZD7 (frizzled class receptor 7)
- GINS1 (GINS complex subunit 1)
- GNAI1 (G protein subunit alpha i1)
- H2AX (H2A.X variant histone)
- HIPK1 (homeodomain interacting protein kinase 1)
- HMGB2 (high mobility group box 2)
- ID2 (inhibitor of DNA binding 2)
- IER2 (immediate early response 2)
- IER5 (immediate early response 5)
- JADE2 (jade family PHD finger 2)
- JARID2 (jumonji and AT-rich interaction domain containing 2)
- JMJD6 (jumonji domain containing 6, arginine demethylase and lysine hydroxylase)
- KDM5B (lysine demethylase 5B)
- KRT23 (keratin 23)
- MCM2 (minichromosome maintenance complex component 2)
- MMD (monocyte to macrophage differentiation associated)
- MPO (myeloperoxidase)
- MSL2 (MSL complex subunit 2)
- MYB (MYB proto-oncogene, transcription factor)
- NFIL3 (nuclear factor, interleukin 3 regulated)
- NOP56 (NOP56 ribonucleoprotein)
- NXT1 (nuclear transport factor 2 like export factor 1)
- PCNA (proliferating cell nuclear antigen)
- PDGFC (platelet derived growth factor C)
- PDLIM1 (PDZ and LIM domain 1)
- PLAAT3 (phospholipase A and acyltransferase 3)
- RBM15 (RNA binding motif protein 15)
- RNF138 (ring finger protein 138)
- RPP38 (ribonuclease P/MRP subunit p38)
- RRS1 (regulator of ribosome synthesis 1)
- SEPHS1 (selenophosphate synthetase 1)
- SLC2A3 (solute carrier family 2 member 3)
- SMAD3 (SMAD family member 3)
- SMAD7 (SMAD family member 7)
- SNRPB (small nuclear ribonucleoprotein polypeptides B and B1)
- SOX9 (SRY-box transcription factor 9)
- STAM (signal transducing adaptor molecule)
- SUV39H1 (SUV39H1 histone lysine methyltransferase)
- TFAP2C (transcription factor AP-2 gamma)
- TGFBR3 (transforming growth factor beta receptor 3)
- TNFRSF11B (TNF receptor superfamily member 11b)
- UBR7 (ubiquitin protein ligase E3 component n-recognin 7)
- UGDH (UDP-glucose 6-dehydrogenase)
- VASH2 (vasohibin 2)
- WAC (WW domain containing adaptor with coiled-coil)
- ZFP36 (ZFP36 zinc finger CCCH-type)
